Organism: Rattus norvegicus
Source: Enrichr library DrugMatrix
Set type: genes differentially expressed in rat or human cells and tissues after a compound
Resource: https://ntp.niehs.nih.gov/drugmatrix/

Up-regulated or higher (306):
Aox1, Papolb, Apoo, Uqcrc2, Vdac2, Mif, Rpl10, Tmem14c, Slc22a1, Dynll2, Gc, Psmb7, Use1, Lurap1l, Ndufb8, Pdk1, Psma4, Mrpl32, Pgls, Tmed2, Epcam, Cbr4, Mybpc3, Abcb6, Oxa1l,
G3bp2, Mrps12, Tmt1a, Nipsnap3a, Bola3, Hprt1, Clu, Bckdk, Copb2, Atp5f1c, Ebpl, Cyp2c6, Sccpdh, Dohh, Atp5f1d, Ndufs7, Spc24, Slc40a1, Taldo1, LOC302085, Selenof, RGD1563521, Slc48a1, Rnls, Rab11a,
Akr1d1, Hoga1, Coa5, Mpp1, Cycs, Sec22b, Vps29, Tmem97, Rack1, Snrnp25, Nme1, Babam2, Atosa, Samm50, Clk4, Cideb, Thnsl2, Gstm1, Gsta3, Slc22a18, Nqo1, Chka, Nit1, Mrps23, Timm13, Dstn,
Litaf, Trim28, Psmb3, Abcc3, Copg1, Camk1, Psmd2, Prdx1, Ctsc, Wbp2, Rps19, Rnf139, Plrg1, Dhrs1, Tram1, Ddc, Gstp1, Abcc2, Scamp4, C18h18orf32, Cox7b, Fabp7, Dnpep, Snx3, Trap1,
Azgp1, C1qbp, Akr7a3, Cmbl, Dram2, Slc37a4, Polg2, Ssr2, Sod2, Atp5pb, Srsf5, Tbce, Gamt, Psma1, Ccdc47, Pon1, Me1, Cops4, Hspe1, CES5, Zfp354a, Rps6, Atp5po, Ckm, Micos10,
Ugdh, Nsun2, Mrpl14, Herpud1, Cryab, Mrps9, Pnpla2, Cmpk1, Mrpl53, Akr1a1, Fgf2, Dhtkd1, Gdi2, Rexo2, Sar1b, Hacl1, Cavin3, Alg5, Fkbp11, Ldhd, Nek7, Rpsa, Sephs2, Pbld1, UGT1A6,
Pck1, Fhl2, Tst, Serp1, Hao2, Rps11, Psma5, Ccs, Acaa1b, Rnf5, Rpl12, Gclm, Hmgcr, Ndufaf8, Nme2, Eif2s1, Tcea3, Galnt11, Ugt2b15, Cdkn1a, Hspb6, Mterf4, Retreg1, Tmed9, Kcna2,
Grpel1, Pfdn1, Pigr, Cox6a2, Mrpl9, Ephx1, Retsat, Mrpl28, Slc2a2, Gstt1, Immt, Emc3, Cdc42, Hmgcs1, Gsta2, Pgam1, Cryzl1, Adi1, Copa, Pxmp4, Phb2, Enpp2, Atp6ap2, Gstt3, Psmc4,
Rps20, Rhoa, Acsl1, Cox8b, Apoa2, RGD1564906, Usp5, Gsr, Cebpa, Bola1, Cyp3a23-3a1, Eif4e2, Higd2a, Cstb, Creg1, Bkgd, Ptgr1, Psme1, Dnaja2, Gda, Ttn, Kgd4, Ndufb10, Hmox1, Ubl4a,
Cd14, Snx5, Echs1, RGD1561181, Hibadh, Btf3, Naxe, Atp5mc3, Itpa, Ldhb, Rpl39, Cox19, Rps15, Mrpl17, Stmn1, Npm1, Ube2b, Ces1e, Txn1, Suclg1, Uso1, Bzw1, Csad, Slc27a2, Gemin6,
Bsg, Nedd8, Shmt2, Acta1, Mrps16, Crot, Hsd3b7, Acaa2, Cpt1a, Myh9, Sephs1, Sdf2l1, Myl3, Reep6, Canx, Kdelr1, Tmem126a, Orm1, Ywhah, Urah, Prdx2, Cyb5a, Cd302, Acsl3, Slc25a3,
Ivns1abp, Atp5mc2, Rps10, Rad23b, Churc1, Wdr83os, Rpl10a, Col18a1, Hadhb, Copz1, Selenbp1, Pgk1, Ndufa5, Ppp2r1b, Ak3, Decr1, Cyp3a18, Stradb, Slc39a4, Nedd4l, Pgrmc1, Stau1, Ces1c, Cldn3, P4hb,
Fads1, Klf9, Eef2, Glyatl2, Ugp2

Down-regulated or lower (294):
Asgr1, Sparc, Cyp7a1, Pemt, Os9, Gbe1, Sult2a1, Mgst1, Adora3, Serpina3n, Ei24, Slc10a1, Mpc1, Prph, Sert1, Cdc50a, Smim14, Vdac3, Sdc2, F10, Fgb, Snw1, Yipf1, Comt, Uxt,
Ang, Scp2, Txnip, Akr1c14, Akap4, Grhpr, Ctsf, Rpl32, Msmo1, Tacr1, Uqcrh, Itih4, Hsd17b10, Sod1, Cxxc5, Serpina3c, Acss2, Lipc, Fbxo9, Manf, Cyp2a2, Acox2, C1s, Cyp1a2, Faap24,
Abcb11, Ca3, Pnrc1, Rps8, Insig2, Apoe, Cpb2, Havcr1, Prkd3, Cdo1, Map2k5, Asgr2, Ndufs6, Gjb1, Clec4f, Rarres2, Luc7l2, Sult1a1, Pon2, Mbl1, Rab5if, Glul, Inpp5d, Ndufb7, Icam1,
Rbp1, Hrg, Cbs, Alad, Ccdc80, Stat2, Fcgrt, Atp5f1a, Fmo1, Hal, Crym, Dusp7, LOC120101643, Psmb4, Tspan31, Ninj1, Fth1, Inmt, Gchfr, Mrpl41, Fbp1, Zfand6, Etfb, Khk, C9,
Kynu, Pecr, Acadm, C1qc, RGD1565157, Id2, Prodh1, Timm8a1, Upb1, HSD3B, Gls2, Selenop, Npc2, Dpys, Rb1, Oaf, Gne, Apcs, Cdh1, Lcat, Zfp36l1, Alcam, Nomo1, Cyp2e1, Mmp2,
Enpep, Sult1e1, Ldhal1, Lamtor1, C1qb, Rnase4, Slc25a25, Popdc2, Kdelr2, Rab29, Vtn, C3, Cyp4f6, Man1a1, Ankrd13c, Nfe2l2, Cd74, Eif5, Erlin1, Scrn2, Tmed7, Aadat, Prodh2, Msrb1, Enpp3,
C1qa, Mgat4b, Dab2ip, Fasn, Dmgdh, Shfl, Slc6a13, Avpr1a, Dcxr, Pabir1, Cxcl12, Ftcd, Itih3, Hspa5, Adhfe1, Nfib, Nrep, Lypla1, Kank1, Clta, Agt, Sts, Gabarap, Ubl3, Ppp1r3c,
C2, Ifngr1, Ldha, Ak2, Dgat2, Tspan12, Nupr1, Pts, Acly, Sdhb, Stac3, Hsd17b6, Fetub, Cd63, Bckdhb, Adh1c, Skap2, Notch2, Ccl6, Srd5a1, Tyrobp, Sqor, Ttc13, Hmga2, Hspa8,
Proc, Ssx2ip, Pnp, G6pc1, C4bpb, Acads, Aldh3a2, Smad5, Cyp2c11, Xpo7, Tgoln2, Apoc1, Serpind1, Eef1b2, Park7, Rpl35a, Cfi, Baat, Dnajc3, Spp2, Chpt1, Rbm39, Otc, Lamp2, Isca2,
Abhd14b, Dapk1, Rps7-ps20, H1f0, Adtrp, Fmo5, Mat1a, Bri3, Slco2b1, Slc25a30, RT1-Da, Tagln2, Nsdhl, Slc34a2, Ahcy, Usp38, Tm4sf4, Plg, Serpina3m, Tmem176a, Hadh, Gucy1b2, As3mt, Atp5mc1, Glod5,
Depp1, Apoa1, Amfr, Hnrnpm, Cth, Marchf6, Nlgn2, Mdh2, Krcc1, Tsc22d1, Fcna, Vegfa, G0s2, Serpina10, Cisd3, Oas1k, Rida, Ndufv2, Gys2, Alb, Tmem150a, Alas2, Igfbp3, Cisd1, Rdh7,
Mpnd, Pc, Acat1, Atp5mf, Apoa5, Il33, Cdipt, Nptxr, Fabp1, Tmem205, Hhex, Tpt1, Mtarc2, Inhbe, Cyp2c22, Hnrnpk, Osgin1, Pxmp2, Gnmt

Set: Tinidazole-1200 mg/kg in CMC-Rat-Liver-3d
